# CRCGN008_HEPG2_24H:C05

Organism: Homo sapiens
Source: Harmonizome dataset Carcinogenome Chemical Perturbation Carcinogenicity Signatures
Set type: small molecule perturbation
Association: gene-small molecule perturbation associations by differential expression of gene following small molecule perturbation
Measurement: gene expression by L1000 assay

benzyl-alcohol 2.47 um perturbation at 24 h in HEPG2 (Carcinogenome)

Increased expression (80):
SRC NFATC4 BACE2 STIMATE CHMP6 NUDT9 INPP4B IDE SMAD3 IKZF1 SNAP25 VGLL4 RPA3 BIRC2 IKBKE SHBG CCDC85B GRM2 DKKL1 SEMA7A URM1 BPHL PLSCR3 CCNP CEACAM4
TLR4 DNAJC15 CBX8 EIF3H TBP TPSG1 GSK3A ZNF747 PITX3 PDE1B EYA3 B3GNT4 GATA2 KRTAP5-2 ACTL7A CA14 GDF5 DCHS2 FGF6 OVOL3 SLC22A14 FNDC8 GPR21 XKR8 FNDC4
TMPRSS6 ZNRF4 HDAC11 RAX CNPY3 EDA2R USP6NL RORC NOX5 MIER2 OR7C2 DRP2 DGUOK SYT2 SPAM1 ITIH2 KAT6B PARP2 PRSS53 CUL7 IGFBP1 CNGA1 ACKR5 NANOS1 SYDE1
MAP3K19 AVPR1B JADE2 AGPAT3 RNASEL

Decreased expression (24):
DNM1L, CNDP2, ZNF586, IARS2, LDHD, FASTKD5, MAPK13, STAT1, ANKRD10, SUPV3L1, NRIP1, LSM5, ZNF134, ZNF551, TDRD3, YARS2, NLRP2, ZNF180, ALDH7A1, IRF7, COX7B, ZNF587B, RBM15, PRCC
